Gene list: Maprotiline-380 mg/kg in CMC-Rat-Heart-5d
Species: Rattus norvegicus
Database: Enrichr library DrugMatrix
Set type: genes differentially expressed in rat or human cells and tissues after a compound
Resource: https://ntp.niehs.nih.gov/drugmatrix/

Up-regulated or higher (269):
Clic2, Plcg1, C1qb, Nme2, Hip1, Fgf9, Vegfa, Nexn, Jade1, Rpl23, Irf2bpl, Tcf4, Csrp3, Kars1, Ip6k1, Bag3, Cd63, Pccb, Fyttd1, Raly, Pcca, Cox7b, Cr1l, Idh3g, Npy,
Sdcbp, Adprhl1, Tcp1, Ccdc141, Mgp, Fam162a, Fhl1, Tnni3k, Anapc5, Cltc, Pfkm, Sesn1, Cfl1, Ldhb, Cdv3l1, Ak3, Numa1, Smpd1, Ldhal1, Bzw2, Gnao1, Actn2, Rab6a, Zfp36l2, Ehd1,
Anxa5, Nfe2l2, Acp2, Eif5, Apoe, Timp2, Akap17a, Vim, Zfand6, Spop, Nr1h2, Trim35, Jam2, Sorbs1, Hspb7, Snx33, Plaat3, Zeb1, Rps11, Nrbp2, Etfb, Gja1, Pdia3, Wbp2, Ivns1abp,
Vwf, Prodh1, Serping1, Dennd2b, Lrp1, Hrc, Ndufs6, Mmp2, Ncoa1, Eif5b-ps1, Hnrnpm, Ucp2, Pdk2, Lcp1, Scn1b, Plec, Pde4b, Slc25a4, Gpc1, C17h6orf62-ps1, Slco2b1, Dyrk2, Mrfap1, Diaph1, Ppfibp1,
Psmd2, Pitpnb, Rps8, Furin, Scp2, Tnni3, Nnt, Clu, Ivd, Ap2m1, Pde4dip, Bmpr2, RGD1561181, Ibsp, Nudt4, Rnasek, LOC100125365, Gda, Pts, Abcc1, Slc16a1, Acat1, Luc7l2, Ndufs2, Tagln2,
Man1c1, Fcgrt, Tgoln2, Adora3, Cpd, Tns1, Ppp1cb, Cpt2, Shank3, Nisch, Nomo1, Pnpla2, Grn, Ramp2, Tle5, Fitm2, Stk10, Nop53, Slc25a30, Mrpl18, Alpk3, Dpp7, Sod1, Fmc1, Gfpt2,
Uqcrh, Fh, Slc4a1ap, Ldb3, Ccl6, Mylk3, Hectd1, Pgk1, Coa5, Hadhb, Ctsd, Ndufb7, Ywhah, Cacna2d1, Bud31, Rangrf, Rnase4, Rfc1, Use1, Slc6a8, Fcmr, Chchd3, Ltbp4, Dlc1, Dcn,
Lrpprc, Alas1, Lamb2, Trak1, Vps25, Psmc5, Bckdhb, Klf9, Lman1, Nf1, Myh9, Mdh2, Mavs, Ptpn11, Sptbn1, Cryab, Cep19, Txlnb, Hspa5, Nedd4, Lgals3, Srrm2, Arhgap44, Rab11fip5, Vegfb,
Arhgef7, Tsc22d4, Ppp3ca, Nek9, Rpl10, Mfn1, Glul, Obscn, Herpud1, Klf4, Gpx3, Dync1li2, Zfp36l1, C1qa, Ackr3, Cpt1b, Clic5, Mif, Tob2, Trim63, Mybpc3, Gclm, Retsat, Mfn2, Ybx1,
Myl3, Klc1, Sts, Gpnmb, Nfib, Acadl, Sparcl1, Atp2b1, Pdp1, Atp5mf, LOC690109, Rpl32, C1qc, Prdx2, Tyrobp, Dkk3, Cdh13, Mllt6, Chmp5, Ccnt2, Sec31a, Dock9, Il6st, Vdac2, Nfe2l1,
Pmpca, Acacb, Csnk1d, Inpp5a, Ddx6, Camk2n1, Oxr1, Abcf1, Tubb4b, Lamp1, Atp5f1a, Rere, Cox6a2, Ccng1, Stat3, Selenbp1, Son, Qki, Ddc

Down-regulated or lower (330):
Rock2, Vps51, Mrps5, Sirt5, Fkbp1a, Hmga2, Atp5po, Casq1, Lamtor1, Rack1, Cidea, Sod2, Sorbs2, Sar1b, Ran, Sln, Scoc, Pmvk, Guk1, Hcfc1r1, Clpx, Eln, Neurl2, Hrg, Lmod2,
Mrps24, Ndufa10l1, Msrb1, Lmcd1, Capn15, Atp5mc2, Rps17, Mrps30, Btf3, Tnfrsf12a, Dmac1, Nptxr, Nid2, Rtl8a, Kgd4, Stx17, Samm50, Itgb1bp2, RT1-Da, Ndufb11, Lynx1, Psmb3, Tfrc, Mrps31, Zfp330,
Sparc, Gadd45a, S100a16, Rrad, Cited4, Psme1, Akr1a1, Hadh, Oxa1l, Kcna2, Alas2, Ube2f, Egln1, Popdc2, Psma1, Gfm1, Churc1, Tcp11l2, Mrpl41, Tmem50b, Mrpl53, Tmem147, Pxmp4, Timm17a, Arl6ip5,
Mrpl9, Psmb2, Col5a3, Scn7a, Slain2, Dlat, Acaa2, Nap1l4, Prpsap2, Nlgn2, Mrps33, Alkbh3, Habp4, G0s2, Pkp2, Pyroxd2, S100a1, Ube2z, Ttc1, Mims1, Fbln5, Mlip, Immt, Cavin1, Ndufb10,
Gdi2, Klc4, Maged2, Pgap6, Card19, Pdlim1, Hhatl, Dnpep, Ndufa3, Ctbp1, Ppp1ca, Abhd18, Ppp1r3c, Hsbp1, Rps19, Prph, Higd2a, Naxe, Trim72, Mrps9, Atp1b1, Psma4, Ppif, Atp5mc1, Fhl2,
Mrpl28, Dapk1, Mgat3, Timm21, Mrpl16, Cox7a2l, Slc2a4, Timm10, Tmem65, Mtx2, Rai14, Tspan3, Fam174a, Ehd4, Mcee, Ptgr2, Atp5mc3, Lage3, Ppp2ca, Ndufa5, Idh3a, Grpel1, Mrpl11, Dhrs11, Snrnp27,
Rpl6, Pecr, Emc2, Gsta2, Chst10, Pdlim3, Kiaa1191, Sdhd, Ptp4a3, Igfbp5, Phb2, Sdhb, Bmal1, Ca14, Txnip, C20h6orf136, Mrpl17, Psmb7, Akr1b1, Baiap2, Macrod1, Atp5f1d, Actr10, Tmem14c, Cox10,
Lum, Slc25a20, Iqsec2, Cavin2, Fitm1, Ing4, Nrep, Lsm5, Ppp1r14c, Tpm2, Rab3a, Mrps25, Plat, Tbca, Ccn2, Pkdcc, Nipsnap1, Ehd2, Mcrip2, Hspe1, Jtb, Prc1, Tmem134, Ppp1r18, Cox14,
Rhoc, Maf1, Ctsh, Dennd5a, Selenof, Popdc1, Mrpl45, Id3, C18h18orf32, Septin4, Ppa1, Schip1, Rhoa, Ndufv2, Banf1, Mrps16, Fbxw5, Pmm2, Acads, Vps29, Snx3, Acadm, Cd74, Rps15, Tprg1l,
Mrpl32, Wsb2, Cisd1, Atp5f1c, Ap1s2, Dnaja2, Uqcrc2, Btbd1, Mrpl15, Cycs, Cox5a, RGD1565889, Tmem256, Fermt2, Cox8b, Cavin3, Tmem82, Ngdn, Rnf114, Uqcc2, Selenop, Dsp, Urod, Doc2g, Tpm1,
Scn4a, Snw1, Cav1, Auh, Sh3bgr, Dnajc15, Col5a1, Bola3, Pklr, Tacr1, Rpl39, Map2k1, Mpc1, Acta1, Rmnd5a, Fth1, Ciapin1, Psmd13, Rab11a, Bsg, Aoc3, Col6a3, Col4a1, Eci3, Rraga,
Smim7, Mrps7, Arf4, Tmem126a, Pole4, Ndufb8, LOC685548, Hacd1, Eif2s1, Perp, Hspb6, Sub1, Rps10, Serf2, Mtch2, Fam111a, Pabir1, Gnb1, Pcsk6, Tpm4, Fos, Golga7, Penk, Amhr2, Dstn,
Ntmt1, Prkra, Ubxn6, Ndufaf8, Pgam1, Arid2, Ccnd2, Cdkn1a, Ldha, Lgals1, Bri3, Acadvl, Pfdn1, Col4a5, Micos10, Mrpl42, Htra1, Pdk1, Hopx, Inhbe, Napa, Pdk4, Eef1b2, Pfdn5, Txn1,
Sert1, Spink8, Mrps14, Glod5, Anapc11
